MYCN SHRNA IMR575 HUMAN GSE80397 6HR RNASEQ DOWN
Homo sapiens, ChEA3 benchmark signatures

Content: genes that go down after a single transcription factor is knocked out, knocked down or overexpressed (GEO study)

Genes (594):
AGO2, CENPF, HNRNPC, CDK5RAP3, CDC42EP3, TLN1, TNKS, EIF4G2, FNDC5, NKTR, MACF1, PLEC, LARP1, RPL18A, MT-CO2, ZBTB18, LENG8, CTNNB1, AHNAK, HMGB2, DDX42, PCBP4, CBX3, MTCL2, MARCHF6,
BSG, HSPA8, USP9X, PRRC2C, HNRNPU, GNAS, CIRBP, PTPRS, STMN1, HMGN2, NCAM1, NRDC, RPSA, CALM3, LAMB1, HAND2, ARHGAP36, NCSTN, RPL37, MT-ND1, PTBP1, TAOK1, SUGP2, SRSF1, RPL19,
RPL37A, DDB1, ADAR, AKT1, MTA1, RBMX, MFAP4, DICER1, NFE2L1, STMN3, EEF2, EP400, SPTBN1, TCAF1, PSMB4, SMG1, FUS, TP53BP2, RPL10A, ZNF664, HIPK2, DCX, MTOR, IPO9, RPL6,
TMEM59, ANO6, SESN3, HSPA5, LIFR, HNRNPA2B1, BAZ1B, CNOT1, PLXNB2, NBPF15, HECTD4, LMO4, TUBA1A, NEUROD1, NSD1, IGF2R, COPA, NUMA1, TNFRSF10B, ACLY, CHD3, GAA, YWHAG, LPGAT1, RPS3,
CERS2, EIF4B, CHGA, SYN2, FBRSL1, MYH10, AZIN1, SRSF11, RPS15, MKI67, ILF3, CD24, NCOR2, UBR5, DDX39B, HNRNPA1, CSNK1A1, TP53BP1, RPS11, UBTF, CCDC88A, CCNI, CHD7, EEF1G, P4HB,
ZMIZ1, CSNK1D, MPRIP, RRM2, SCARB2, DST, COX6A1, HSP90AA1, SLC39A6, KIDINS220, TCF7L1, FN1, EEF1A2, THBS3, PHOX2A, CREBBP, EZR, B4GALNT4, CKB, HOOK2, DDX1, TEAD1, ZC3H11A, ASS1, AKAP12,
DNAJA1, CALR, INTS3, GALNT2, MTRNR2L12, RBM5, DDX3X, RPS3A, SLC25A6, TBC1D16, MT-ATP6, CSDE1, INA, PANK3, UBB, FLAD1, LUC7L3, PBXIP1, CKAP5, NES, PFN2, TULP4, TXLNA, RPL28, CACNA1H,
PKD1, GNB1, HELZ, ATP6V1B2, SLC25A3, NBAS, CTNNA1, COL5A1, SPTAN1, FLNA, RPS8, KMT2D, CNN3, OGT, CD46, SPTBN2, RPS2, SYNCRIP, ATXN7L3B, BCL9, ARHGDIA, PTAR1, CAPRIN1, PAFAH1B1, TP53I11,
MRFAP1, HGS, ACIN1, KIAA1549, NOMO1, TBX2, DLK1, AGO1, IGSF3, NUDT3, MEX3A, TMPRSS15, DBN1, EML5, HSP90B1, PLCG1, CHD4, RPL32, GOLGA3, CCAR2, BASP1, PHOX2B, APP, RPS27, RHOBTB3,
TUBB2A, VCP, HNRNPUL1, MACROH2A1, RPL7A, MMD, DVL3, MTMR4, VIM, HDGF, HNRNPA3, SHD, TMPO, KIF26A, MT-ATP8, CHRNA3, YWHAQ, GDI1, NONO, EXOC7, TTYH3, RNF213, UBR4, AP2B1, KHDRBS1,
NDRG4, GRK3, CBX5, PNMA2, LRATD1, PRKAR1A, NBR1, GTF2I, TUBB3, JPT1, MT-ND3, RPLP0, HMGB1, G3BP2, ASCL1, KDM6B, NBPF20, TCF7L2, CDC27, SEC14L1, GATA3, SLC25A39, ANTXR1, PRRC2B, MED13,
WDR26, TLX2, SSR2, UBC, GTF2IP4, YME1L1, GSE1, PYGB, RIMS3, ZKSCAN1, SYT11, RANBP2, HDLBP, MLXIP, MCC, PRPF8, SF3B1, GANAB, PI4KA, CCT7, SEPTIN6, NME2, RFX5, SETD5, ASH1L,
ATP1A1, NISCH, HNRNPH1, CCNL2, GREB1L, STT3B, RPL4, SORT1, INPPL1, TPM3, SBF1, SHC1, TOP2B, OLFM1, IVNS1ABP, KIF1B, RAI14, PRDX2, GRB2, UNC5C, H3-3A, GFRA2, PDCD6IP, ENSA, MARCKS,
ILF2, ATP2A2, ATP6V0A1, PRRC2A, LBR, DDX5, SRRM2, ELAVL4, FSCN1, CLTC, NT5DC2, PHF10, PUM1, DPYSL2, SARAF, YWHAZ, POLR2A, MEIS1, HDAC2, BPTF, CBX1, LINC00598, TOP2A, RBBP4, FLNC,
HCFC1, WNK1, PIK3R3, SRP9, SERINC1, TTC3, MYL6, FOXK2, METAP1, PRSS12, SNRNP200, SULF2, SRSF2, DYNC1I2, SEPTIN9, RPL29, RPS19, PARP1, HERC1, BAG6, BRCA1, TRIO, NNAT, ZFAND5, MIDN,
PPIA, CERK, REC8, XRCC5, TUBA1B, HIF1A, NSF, MT-CYB, ITPKB, TMSB10, TBCD, MAP1B, MTATP6P1, KLHL13, TRRAP, SLC35E2B, PSMD4, HNRNPA0, HSPH1, MEGF8, GOLGA4, RPS6, L1CAM, SMG5, ACTR2,
RPS15A, MYCN, KPNA6, PTMA, CBX2, MAT2A, DHX40, UBE2D3, PBRM1, APLP2, EIF6, DYNC1LI2, NUCKS1, APLP1, RPL15, YWHAE, TRIP12, CEP170, KDM1A, RPL12, TRIM44, DCAF8, TMEM132A, PKIB, NDST1,
FNBP1L, HACD3, SERBP1, SEC24D, YBX1, RBFOX2, EIF4EBP2, FUBP1, MT-ND4L, KIF5B, DHX8, CDKN1A, VANGL2, TLE5, SMARCA4, POGZ, UBA1, CPLX2, LCOR, RNASE3, KREMEN1, ZMYM4, ARHGEF2, RPLP1, CLASP2,
ARNT, PTMS, CCDC3, ST13, DYNLT1, MT-CO3, DLL3, FTH1, MYH9, ZNF704, RACK1, CDC42SE1, NSD2, KIF1A, CEP44, RPL8, APPBP2, MXD4, MSI2, QKI, UCHL1, SATB1, MAP4K4, SUMO2, ARID1A,
MTPN, IGF2BP1, RPL5, SPARC, HNRNPK, NPEPPS, MATR3, DENND4B, MLLT11, PTPRF, RBM8A, HSPA1B, RPL41, KDM5B, RPS7, CANX, DBH, MT-ND5, PIP5K1A, FADS2, H3-3B, PTTG1IP, SON, CELF3, SETDB1,
AVPR1A, TP53INP1, AKAP9, DNMT3A, NPLOC4, TMEM94, AFF4, KDM4A, PLD3, SOX11, CCND1, LDB2, MT-CO1, MLEC, ADD2, MT-ND2, HECTD1, SBK1, TXNRD1, CCT3, RPL18, UBAP2L, CRMP1, RBM15B, ITGB1,
ATP5F1A, USP22, STAT3, SYNE2, BRD2, EEF1A1, EWSR1, ACVR2B, KIF21A, MT-ND4, FTL, UBE2O, MDK, DDX17, DCAF7, SMARCA5, SEC61A1, MT-ND6, ARL6IP1, NIPSNAP1, HP1BP3, WIZ, GABARAP, CALM1, NCS1,
PNISR, RPL13A, BLTP2, NREP, NELL2, MARCKSL1, GPS1, SLIT3, HDAC5, TPT1, ATP5F1B, MCL1, RPS4X, SLC29A4, SFPQ, TNPO1, ZNF84, EIF4G1, AKT3, GFRA1, DYNC1H1, EIF4A2, SOX4, ACTB, TIA1,
SUPT6H, GCN1, HUWE1, UHMK1, KIF5C, RPL3, PKM, SSBP3, TPR, SPAG9, APH1A, CALM2, ROBO1, AFDN, CSNK1E, MAPK8IP3, TIMP2, SSTR2, ACTG1
